Gene list: L-Eflornithine (monohydrochloride)_SK-MEL-2
Species: Homo sapiens
Database: Harmonizome dataset Tahoe Therapeutics Tahoe 100M Perturbation Atlas
Description: L-Eflornithine (monohydrochloride) perturbation in SK-MEL-2 cell line (Tahoe Therapeutics)
Set type: drug perturbation
Association: gene-drug perturbation associations by differential expression of gene following drug perturbation
Measurement: gene expression by RNA-seq

Increased expression (100):
FN1, GBE1, AKAP12, FNDC3B, FMN1, PRELID2, NAV2, HSPA5, HSP90AB1, FMNL2, CD44, MSN, SPAG9, LINGO2, PPFIBP1, FHIT, YEATS2, MDGA2, IMMP2L, MT1X, SERPINE1, DCBLD2, HSP90B1, FNIP1, RAPGEF6,
MT2A, GOLGB1, ICAM1, DST, OGA, KDM4C, CALD1, MACROD2, DSCAM, SIPA1L1, IGF2BP2, CTNNA1, DYNC1H1, ATXN1, WWTR1, TBC1D5, CLIP4, HDAC9, IL1RAPL1, LDHA, PLOD2, CANX, MYH9, UACA, RAD51B,
FER, NOTCH2, SPTBN1, AFDN, GLS2, INPP5F, FLNA, OPHN1, MACF1, ACTN1, BNIP3L, XRCC6, VCL, FBXL17, CRYBG3, ANKRD28, MAML3, HUWE1, TRIO, DIAPH1, MYCBP2, XRN1, TPM3, CLIC4, KAZN,
PDIA6, UBC, USP34, NGLY1, ST3GAL6, ZNF697, KMT2C, PITPNC1, TP63, FAM219A, IL1RAP, CALR, SREBF2, DOCK5, HIVEP2, OSBPL10, RLIM, GNAI3, MMP12, BBX, RERE, ASPH, NPAS2, IQGAP1, CCDC14

Decreased expression (100):
- LSAMP (limbic system associated membrane protein)
- VIM (vimentin)
- SERPINE2 (serpin family E member 2)
- PTMA (prothymosin alpha)
- RPL35A (ribosomal protein L35a)
- HSP90AA1 (heat shock protein 90 alpha family class A member 1)
- GAPDH (glyceraldehyde-3-phosphate dehydrogenase)
- RPS6 (ribosomal protein S6)
- RPS3 (ribosomal protein S3)
- TMSB10 (thymosin beta 10)
- FTL (ferritin light chain)
- SPARC (secreted protein acidic and cysteine rich)
- SERPINA3 (serpin family A member 3)
- RPLP1 (ribosomal protein lateral stalk subunit P1)
- NLGN1 (neuroligin 1)
- RPL11 (ribosomal protein L11)
- RPS8 (ribosomal protein S8)
- RPS24 (ribosomal protein S24)
- RPL37A (ribosomal protein L37a)
- IFI6 (interferon alpha inducible protein 6)
- TPT1 (tumor protein, translationally-controlled 1)
- RPL31 (ribosomal protein L31)
- RPLP2 (ribosomal protein lateral stalk subunit P2)
- RPS13 (ribosomal protein S13)
- RPL34 (ribosomal protein L34)
- RPL38 (ribosomal protein L38)
- S100A9 (S100 calcium binding protein A9)
- RPL23 (ribosomal protein L23)
- RPS21 (ribosomal protein S21)
- HLA-B (major histocompatibility complex, class I, B)
- IER3 (immediate early response 3)
- RPS12 (ribosomal protein S12)
- CXCL8 (C-X-C motif chemokine ligand 8)
- RPS16 (ribosomal protein S16)
- RPS19 (ribosomal protein S19)
- RPS23 (ribosomal protein S23)
- RPS14 (ribosomal protein S14)
- ENO2 (enolase 2)
- LMNA (lamin A/C)
- RPL32 (ribosomal protein L32)
- RPS29 (ribosomal protein S29)
- PRAME (PRAME nuclear receptor transcriptional regulator)
- NAMPT (nicotinamide phosphoribosyltransferase)
- RPL36A (ribosomal protein L36a)
- VDAC1 (voltage dependent anion channel 1)
- RPS27A (ribosomal protein S27a)
- PMEL (premelanosome protein)
- B2M (beta-2-microglobulin)
- RPS17 (ribosomal protein S17)
- CTSD (cathepsin D)
- RPL19 (ribosomal protein L19)
- YWHAB (tyrosine 3-monooxygenase/tryptophan 5-monooxygenase activation protein beta)
- RPL36 (ribosomal protein L36)
- RPS15 (ribosomal protein S15)
- HNRNPH1 (heterogeneous nuclear ribonucleoprotein H1)
- RPL27 (ribosomal protein L27)
- RPL8 (ribosomal protein L8)
- RPL28 (ribosomal protein L28)
- NAP1L1 (nucleosome assembly protein 1 like 1)
- RPS25 (ribosomal protein S25)
- PRRC2C (proline rich coiled-coil 2C)
- ATP1B3 (ATPase Na+/K+ transporting subunit beta 3)
- RAB7A (RAB7A, member RAS oncogene family)
- TIMP3 (TIMP metallopeptidase inhibitor 3)
- IFIH1 (interferon induced with helicase C domain 1)
- NUCKS1 (nuclear casein kinase and cyclin dependent kinase substrate 1)
- SNU13 (small nuclear ribonucleoprotein 13)
- LITAF (lipopolysaccharide induced TNF factor)
- RPL5 (ribosomal protein L5)
- RPL26 (ribosomal protein L26)
- IFI44L (interferon induced protein 44 like)
- GNAS (GNAS complex locus)
- MARCKS (myristoylated alanine rich protein kinase C substrate)
- HSPD1 (heat shock protein family D (Hsp60) member 1)
- COX4I1 (cytochrome c oxidase subunit 4I1)
- CTNNB1 (catenin beta 1)
- RPS11 (ribosomal protein S11)
- DDIT4 (DNA damage inducible transcript 4)
- HNRNPU (heterogeneous nuclear ribonucleoprotein U)
- IFITM3 (interferon induced transmembrane protein 3)
- DNAJA1 (DnaJ heat shock protein family (Hsp40) member A1)
- ARPC1B (actin related protein 2/3 complex subunit 1B)
- RPL9 (ribosomal protein L9)
- RPL37 (ribosomal protein L37)
- NOP58 (NOP58 ribonucleoprotein)
- RPS5 (ribosomal protein S5)
- ATF4 (activating transcription factor 4)
- CALM1 (calmodulin 1)
- FAM162A (family with sequence similarity 162 member A)
- PARP14 (poly(ADP-ribose) polymerase family member 14)
- RPL7A (ribosomal protein L7a)
- KPNB1 (karyopherin subunit beta 1)
- HSPB1 (heat shock protein family B (small) member 1)
- RPL15 (ribosomal protein L15)
- EIF2AK2 (eukaryotic translation initiation factor 2 alpha kinase 2)
- HMGA1 (high mobility group AT-hook 1)
- SP100 (SP100 nuclear body protein)
- UQCRQ (ubiquinol-cytochrome c reductase complex III subunit VII)
- PA2G4 (proliferation-associated 2G4)
- EIF3E (eukaryotic translation initiation factor 3 subunit E)
